# CPC004 HCC515 24H-ouabain-10.0

Organism: Homo sapiens
Source: Enrichr library LINCS L1000 Chem Pert
Set type: genes differentially expressed after treatment with a drug or compound
Resource: https://clue.io/

Up-regulated or higher (207):
RPL28 PRKAG2 GPC1 ANKRD17 LMCD1 SSBP2 POU5F1P4 ITIH4 XPNPEP1 MAP2K2 CCDC59 ATP6V0A1 HSPB1 NRG1 SOWAHC AMDHD2 NCR3 MATR3 OSGIN1 RGL2 NABP1 EGF PRX CYP39A1 KIF5C
PWP1 PMEPA1 APMAP PRCP HIGD1B DCN APOO RTCB CENPF CALCRL LMO4 PBX1 DTNA KLC2 CALD1 MYCBP2 DNAAF2 SUB1 HIPK3 CDC14B ARHGAP28 MEIS3P1 ENPP1 DCTD ODR4
CILP PPM1H PTMA ABO C6orf62 HNF4A CPLX2 CYP46A1 HIC2 PNP PHGDH CKB C1QA DYNC1LI1 CLIC4 GOLGA1 CSNK1A1 CSF3R IGHM BAP1 KLHDC8A HSPH1 CTBP1 CFH AOC1
BTN3A3 BTD ZNF91 RAD50 CYLD TNFRSF25 NPM1 CASP10 KLHL26 NBR1 CELP CDKN2A TMEM230 MBNL1 MLNR NUP93 HNF4G DPM2 CDC5L RAB3GAP2 HIGD2A DRD2 ADRA1A RBMS1 CXCL13
ARL6IP1 CD80 CCND2 CEP104 ANXA4 EZH1 FRY DICER1 VWA7 ZNF16 MPIG6B ACSF2 HTATSF1 HCFC2 CSTF2T SLC35A1 HSP90B1 DUSP5 CCNT2 FOXC2 C11orf71 CPEB3 DCAF15 ABRAXAS2 MSX1
PLXDC1 TBC1D1 CREB1 REG1CP IVNS1ABP GPR107 ELF5 ARRB2 BLTP1 ARG2 CDH7 FGF6 BSG H2BC4 PAX4 ANKRD40 DSN1 ST6GAL1 CALM3 DIXDC1 TAF1A EPS8L1 AKR7A2 ESR1 CA5BP1
CACNA1D HLA-C GART COX7C SLC16A2 PLXNA1 CD44 ATPAF2 HLA-DRA GP5 AFAP1 ANKRD6 NNT DYSF CCL25 PAIP1 DDT PPP1CC ZNF821 COL6A3 EI24 CEACAM21 AASS PLPBP INKA2
NQO2 LY75 CACNA1B NARS2 CPA2 ECH1 BMP4 BCL7C PSMA2 PGM5 PTPRF EEF1AKMT2 IL16 KDM5B CDC40 AK2 DYRK1B CNTNAP2 GIN1 HAVCR1 UBE2C ERBIN DNAJC9 RER1 UTP14A
MPP3 AKAP8L GLUD1 ANGPTL2 GTF2E2 CAPN10 AP2S1

Down-regulated or lower (225):
GNA12, KIAA0509, STXBP2, CARMIL1, CEP97, CLEC2B, EFNA4, EHMT1, BLNK, AKR1C1, ATP9A, DSP, LRRC41, CSPG4, ABHD2, CUL1, PHKB, CD63, COBLL1, CUL3, PCM1, NALF2, CD4, AMACR, AJAP1,
EGFR, COX8A, HESX1, PRKACB, TMEM242, PDE4DIP, CACNB1, CD81, ATP2C1, DIO3, CLUL1, KIT, CYP2C9, CDK9, FAM53B, ALPK3, FOXO1, ADCK2, CDKN2AIP, ACSL5, ELK4, CD55, ASMT, ARL3, CLN3,
NGRN, IGF2R, DHRS2, HK3, CALHM2, ALOX5, EPHB1, CHD3, PLS1, ADO, TSPAN4, ST3GAL5, RAI14, ACTL7A, ARID5B, GYPA, CALR, CLDN18, AGK, BACE2, GRID2, ATP7A, NELFB, ELP5, PAICS,
CRISP3, NPEPL1, FOXG1, ARHGAP15, ACKR1, SKIC8, CLEC5A, BCL6, APOA1, KIF14, FLAD1, APRT, ASAP3, ASTN1, C6, SKIC2, ACAT1, CCNL2, FAM135A, MICALL1, GLDC, HDLBP, FGFR1, GUCY1A2, JMJD6,
SPAG7, GABPB1-IT1, DHX9, PRKACA, FGFR3, ATRN, DDX47, ACSBG1, GUK1, TMEM109, ASGR2, CCT3, ADAMTS2, XBP1, DCK, IL6, CTAG2, APOC4, CLEC1B, PLEKHH3, ALDH6A1, RAB31, EEF1G, CHRNA5, CPOX,
BNIP3L, HMGCS1, PGGHG, HBQ1, DEGS1, ARHGAP35, RFX5, CALM3, TRIB1, PLSCR1, COIL, CNOT4, FPGT, DMAC2, EVA1B, SATB1, FBXO11, B3GALT1, RXYLT1, FN1, GLRX, ATP6V1D, PVR, RPL39L, PIK3R4,
ADH5, HBB, AKAP10, CASP10, FRZB, CRK, IDH2, COPB2, BHLHE40, LINC00652, CRYBB1, C1orf21, BNC2, HAP1, MVB12B, CSNK2A1, H2BC8, YKT6, LIPA, ANKRD12, BMAL1, NR2E1, GZMK, GNPAT, ARHGAP33,
CHRNE, ALMS1, CENPC, GPAA1, EVX1, CSTF1, ARL1, NAV2, ALX3, EML3, CEBPA, ARID3B, FUBP1, BID, CASP7, BBLN, CDC14A, ALDH9A1, CLINT1, UBE3B, TACC2, CCL5, EP300, UTP25, ABCG1,
CDC16, FMO2, CASKIN2, HAND2, AP3S2, GOLGA7, STAT5B, CST1, IL17RC, GABBR2, ALDH3B1, STX4, HLA-DRB6, CES3, NR2C2, NRIP1, ALDOA, HSD17B12, DCPS, BLOC1S1, ELF4, CANT1, ABHD6, DOC2B, CCHCR1
